Organism: Homo sapiens
Source: Harmonizome dataset LINCS L1000 CMAP Chemical Perturbation Consensus Signatures
Set type: small molecule perturbation
Association: gene-small molecule associations by differential expression of gene following small molecule perturbation
Measurement: gene expression by L1000 assay

Increased expression (3):
SNAP25, CARMIL1, USP7

Decreased expression (2):
- PPP1R13B (protein phosphatase 1 regulatory subunit 13B)
- BMP4 (bone morphogenetic protein 4)

Gene set: SKF-91488
